# tanespimycin-1056

Organism: Homo sapiens
Source: Harmonizome dataset CMAP Signatures of Differentially Expressed Genes for Small Molecules
Set type: small molecule perturbation
Association: gene-small molecule associations by differential expression of gene following small molecule perturbation
Measurement: gene expression by microarray

Increased expression (98):
ABHD4, AHSA1, AKAP17A, ALOX12P2, ARMC8, ARMCX1, ASNS, ATF2, ATXN1, AZI2, B4GALNT1, BAG2, CACYBP, CASP7, CCNG2, CDK2AP2, CHORDC1, CREB3L2, CRELD2, CSRP2, CYRIB, DDIT3, DDIT4, DELE1, DHRS2,
DNAJA1, DNAJB1, DNAJB4, DNAJB9, EDEM2, FGFR2, FHL1, FKBP14, FNDC3A, FNDC3B, GADD45A, GFPT1, GLRX, GMDS, HERPUD1, HMGCS1, HMOX1, HSD17B7, HSP90B1, HSPA13, HSPA1A, HSPA4L, HSPA5, HSPA6, HSPE1,
HSPH1, HYOU1, ITFG2, JMJD6, KRIT1, LDLR, LMAN1, MANF, MBNL2, MIR22HG, MLLT11, MORC4, NAG18, NAP1L2, NUCB2, OSBPL1A, P4HA2, PDIA4, PLA2G3, PPID, PSMD11, RCAN1, RHOQ, RNASEL, RPL10,
SDF2L1, SEL1L, SERPINH1, SERTAD2, SGK1, SH3BGR, SLC1A4, SLC39A14, SLC5A3, SLC7A11, SNAP23, ST3GAL5, STIP1, TES, TMEM50B, TSPYL2, UBB, ULBP2, WIPI1, ZNF165, ZNF227, ZNF266, ZNF85

Decreased expression (100):
LRFN4, BRIP1, IRX5, SIGIRR, TFRC, TERF2, TIMM17B, CSNK2A2, VRK2, CCDC15, KLF10, CSK, HILPDA, ACYP1, TTC13, BACE1, SLCO4A1, TPTE, KLHL21, FOXD1, NPY1R, GRWD1, SPATA2L, ROGDI, LSM2,
RRS1, PCF11, PMS1, SCO2, IER2, TRIM13, HOXC11, BAZ1A, FBXL4, TTLL12, PROSER1, COCH, GBA1LP, RGS16, RGS19, RMC1, FAM86B1, POLE2, IP6K1, HPS5, ACKR3, NFKBIA, ASTE1, SNRNP35, FASTKD1,
SACS, DNAAF2, PRKCD, PPRC1, DNA2, PKMYT1, COA7, PUS1, TSEN2, ADGRA3, MPST, P2RX5, ERF, MKNK1, MOCS3, C11orf68, EGR3, FOXC1, RHBDF2, ID1, AEN, ELF3, SLC9A2, ZNF512B, TOLLIP,
CTPS2, EPN3, ZXDC, COG4, POLR1G, TGFBRAP1, HYAL2, ATG2A, RBM14, DTWD1, P2RY2, METTL8, MYC, RPS6KA1, TUT7, THAP10, NOL9, SMAD7, IP6K2, H2AJ, MTERF3, COBL, CSTF3, LAMA3, NACC2
